Set: LJP006 SKBR3 3H-selumetinib-1.11
Species: Homo sapiens
Database: Enrichr library LINCS L1000 Chem Pert
Set type: genes differentially expressed after treatment with a drug or compound
Resource: https://clue.io/

Up-regulated or higher (31):
ACOT9, AP1S2, AQP1, AXL, CREB1, CYP4B1, DKK1, DST, ERBB2, FABP4, FGFR3, GLIPR1, HDGFL3, LPL, LSM5, LTF, MEGF9, MYBPC1, PIP, PON2, SAMHD1, SERPINB5, SFN, SIK1, SLC1A4,
SPP1, TACC2, TLCD3A, TMT1A, TOB1, TXNDC9

Down-regulated or lower (26):
- LCN2 (lipocalin 2)
- PDGFRA (platelet derived growth factor receptor alpha)
- PCSK1 (proprotein convertase subtilisin/kexin type 1)
- QSOX1 (quiescin sulfhydryl oxidase 1)
- LGALS3BP (galectin 3 binding protein)
- IGFBP5 (insulin like growth factor binding protein 5)
- TUBB6 (tubulin beta 6 class V)
- AOC1 (amine oxidase copper containing 1)
- SERPINA1 (serpin family A member 1)
- CDC42EP3 (CDC42 effector protein 3)
- KLK10 (kallikrein related peptidase 10)
- TGFB1 (transforming growth factor beta 1)
- STC1 (stanniocalcin 1)
- ALDOB (aldolase, fructose-bisphosphate B)
- TM4SF1 (transmembrane 4 L six family member 1)
- ABCC1 (ATP binding cassette subfamily C member 1 (ABCC1 blood group))
- ASCL1 (achaete-scute family bHLH transcription factor 1)
- TRIB2 (tribbles pseudokinase 2)
- NELL2 (neural EGFL like 2)
- CDH11 (cadherin 11)
- CCL4 (C-C motif chemokine ligand 4)
- EIF5A (eukaryotic translation initiation factor 5A)
- PGGHG (protein-glucosylgalactosylhydroxylysine glucosidase)
- CCL5 (C-C motif chemokine ligand 5)
- DUSP4 (dual specificity phosphatase 4)
- IGFBP2 (insulin like growth factor binding protein 2)
